# BD-25-SA37_10uM

Organism: Homo sapiens
Source: Harmonizome dataset NIBR DRUG-seq U2OS MoA Box Gene Expression Profiles
Set type: drug perturbation
Association: gene-drug perturbation associations by differential expression of gene following drug perturbation
Measurement: gene expression by RNA-seq

Dose=10uM, 2-((5-chloro-2-((2-methoxy-4-morpholin-4-ylphenyl)amino)pyrimidin-4-yl)amino)-N-methylbenzamide, IGF-1R Inhibitors;Focal Adhesion Kinase (FAK) Inhibitors targeting PTK2 (Novartis, 9934347)

Increased expression (269):
DDIT4, RPL19, MT2A, RPL3, EIF1, FTH1, RACK1, CEBPB, ID3, CAPN6, NNMT, TCIM, LGALS14, MT1E, ATF4, CCN2, ID1, EEF1D, RPL7A, PHGDH, TIMP1, RPL26, CLPTM1L, RSL24D1, NUPR1,
SLC1A5, TMSB10, RPLP2, RPL37, RPL23, DHRS3, GDF15, BEST1, KRT81, NBEAL1, RPL12, VIM, RPL4, GNG11, TRIB3, NPC2, PPP3CA, SUN3, SQSTM1, MAGED2, S100P, RPL9, RPS2, RPS24, CEBPD,
RPL38, SAA2, SNAPC1, AKR1A1, BEX2, MTHFD2, NFKBIA, RPL31, EIF3D, AIMP2, RPS25, RNASEH2A, FGF21, IMPDH2, CSTA, RPL13A, NQO1, RPS27A, LIMCH1, RPL22, LRP10, SLC7A11, BLVRB, PMEPA1, GLRX,
PFDN5, FTL, RPL39L, IGFBP7, INSL4, PCK2, SLC25A5, TSC22D3, CASP4, IFNGR2, CTSL, CCL20, SLPI, COMMD6, ANTXR1, ENO3, TRAM1, TSEN15, ITM2B, TPT1, SLC3A2, GBP2, RPS13, VSIG2, PHC2,
MYL12A, NOP53, SRI, AVPI1, PCLO, IL6, ATP5IF1, NDRG1, SLC48A1, COX7C, YPEL3, EIF3L, CYGB, CHMP2A, RPL14, CD1D, RPS21, ZNF780A, DDIT3, UBXN1, RPA3, SESN2, MRPL51, UBA52, RPS4X,
METTL23, EPHA2, RPL32, RPL27A, ACTA2, KRT18, C3, SOD2, RPL5, EDN1, FAU, RPL36AL, RPL10A, ANG, GRN, DDX17, SCG5, MYL6B, ERP29, FKBP9, MYL12B, TNFRSF10B, HDAC5, LMO4, PSME1,
NDUFB4, RPS6, EIF3H, RPS8, TXNIP, AIG1, KIFC3, TRIB1, ECI1, ERCC1, ATRAID, ASNS, COX6A1, ACTG1, FUCA1, COLQ, HERPUD1, VGF, ASS1, TXNRD1, SLC25A6, UBE2Z, RPS3A, MKNK2, RPS11,
GBP5, MXI1, YIPF4, FAM43A, PABPC1L, A2M, BBC3, RHOF, MT1X, MSRB2, ERGIC3, BTG1, KLHL5, JDP2, RPL15, RPL36A-HNRNPH2, AMIGO2, PPP1R1C, NT5M, KISS1, NMU, CHAC1, CSTB, LMNB2, JMY,
PLK3, ZNF354A, KRT86, RPL6, EIF3M, CITED2, PTPRU, ITM2C, MAFK, ANKRD1, APLP2, CCNDBP1, UBALD2, RCC1, THBS1, LETMD1, TXNL1, SCARA3, NOA1, PEX39, FKBP2, CRTAP, KLHL26, TMEM45A, KANK3,
NR4A2, GPX7, SMPDL3B, OVGP1, XBP1, EIF3K, VEGFA, MID1IP1, SAA4, TMEM59, ARHGEF2, FAM167A, EIF3F, SGPL1, ITGA2, CCN5, GRHPR, BTN3A3, PRDX5, DHRS7, ZNF32, RPL41, PSMA5, CREB3L4, CSKMT,
KLF2, TRMT112, SERPINB1, FUT1, EPAS1, PSMB1, AADAC, CTPS1, SYF2, SERINC3, TRIM16, OLR1, SPPL2A, USP3, COX4I1, DGUOK, TGIF1, ZNF585A, OGFRL1

Decreased expression (456):
KRT75, REXO2, AP1M2, CPA4, JPT1, PDLIM1, COTL1, ATP5MC1, NDUFAF8, RRM2, CNN1, CENPM, PDXK, MRPL14, THY1, NF2, TPI1, CCT7, PFDN1, MTCH1, SCD, MAGED1, TUBB4B, TFDP1, GLS2,
HNRNPD, KRTAP2-3, CAVIN1, FRMD5, ATOX1, EIF6, TBCD, LOC112694756, SDF2L1, SLC12A7, TUBB, HSPB1, ANXA2, DEF8, CALB2, MYL6, JUN, AP2S1, TMSB4X, ENO1, DTYMK, GSTM4, RAB7B, SRMS, CD151,
SUMO2, CCNE1, MICOS10, BAIAP2, NME1, MAB21L4, PRPF8, LSM7, NAP1L4, EEF1A2, XRCC6, FASN, CNN3, CDK4, EDN2, DNAJC8, PDZD2, ZCCHC24, ANXA6, ECHS1, NT5DC2, UQCC2, MYBL2, CRABP2, PSMC3,
NES, PMF1-BGLAP, ESYT1, TUBA1B, PPIE, NPPB, CENPX, DHCR7, FDFT1, TGFBI, ARID5A, VCP, POLR2F, PLEKHG3, KRT17, ARL4C, POLA2, PSMD2, SIVA1, MICALL1, POLR3K, AFG3L2, PSMD8, VPS72, GPC1,
FEN1, L1CAM, KDM1A, ARL17B, NHP2, TRAP1, KCNMA1, LMNA, CREB3L1, SRSF2, NEK6, QPRT, LOXL1, MYH9, WNT11, TAC4, LMBR1, TAGLN, TUBB2A, CCDC85B, MRPL12, DPYSL3, EHD2, PKM, HMGCS1,
EDARADD, FHOD1, AHSA1, RRP36, CCDC167, CLDN4, EPHB3, USP5, AP2M1, PLPP4, SNRNP25, BOP1, PDLIM4, ITPKA, SNRPB, C1QTNF2, SF3B5, LINC02762, CALR, STRA6, PSMD3, MPP2, SH3D19, ARF3, CRELD2,
HNRNPAB, HMOX2, MVD, LAYN, BUD23, POLR2E, PDLIM7, OST4, POP7, LARP6, ANAPC15, P4HA2, DNAJC9, S100A2, PGK1, MCF2L, CRYAB, CKLF, TIMM13, DNAJB2, ERG28, GLIPR2, FKBP1A, CAPN2, RASSF4,
MAP7D1, CMSS1, SVIP, EIF3B, PACSIN3, ZCCHC17, ACO1, MCAM, CLTA, COPZ2, SEMA7A, GLO1, MELK, DYNLL1, DNAJA1, ASL, SMIM12, COL1A1, GPN2, ACOT7, DNAJC5, NUDT16L1, TUBG1, NCAPH2, KCNJ3,
UXT, CAMK1, AOX1, GP6, PLK2, NEDD8, HNRNPA2B1, MICA, CCDC9B, SYNGR1, ENO2, PPIF, CRIP2, EFHD2, PRPF19, CSE1L, FRMD6, NREP, MAGED4B, NUP188, MEX3A, ITGAE, DHCR24, FIS1, FKBP4,
CHAMP1, EIF5AL1, PLOD1, TNS1, MTG1, SDC1, CLTB, MTHFD1, HSPA1A, C22orf39, SNX8, HSPBP1, PCBP4, PRDX1, TRIO, ITGA7, RNASEH2C, ROMO1, SLC25A10, BID, BIRC5, TRPC4AP, SFXN5, TRAPPC1, MCM3,
PRELID1, LCTL, NCS1, CA12, LDHA, AK1, PPP1R14B, TFRC, VOPP1, FOXP1, SAC3D1, ARSI, NOL12, BCL7C, CLMB, PPP4C, TLN2, DCBLD2, DHRS2, DPP3, A1BG, KRT16, KANK1, MAPK12, HDLBP,
CDA, SYTL2, LRRC45, MCM7, ABCB9, MTHFD2L, MCRS1, DNAJB1, COPS9, HDGF, HAPLN1, RIPOR1, MRPL41, NTMT1, SMTN, DCTPP1, POLD1, MSANTD3, TGFB2, GTF3C5, NDUFA13, WNT5B, METRNL, GINS2, MMP24,
CAMK2N1, PCYT2, TK1, ANAPC5, IRAK1, CFAP58, PHF19, RASSF7, SCFD2, DNPEP, RAB15, DCBLD1, TSPAN5, MRGBP, LDB2, IGSF9, YWHAQ, ARHGEF40, HMX2, RANBP1, TOMM5, THOP1, DUS2, MRPS25, ESPL1,
PSMB5, MRPS34, GPATCH4, TRA2B, RTN4R, LGALS1, KRT15, ADORA1, RAB26, OAZ1, UNC13D, PNMA6A, MARCKSL1, FARSA, FADS2, FPGS, MAP3K7CL, POLD2, LAMTOR5, FANCA, QDPR, SMG9, MSMO1, PI4KA, TENT5B,
HSPB8, DDX56, DDAH2, GNB1, NUDT15, RUNX1, SEPTIN3, FSTL3, DNMT1, RPS6KA1, LMCD1, KRT10, PGP, KPTN, HSD17B4, HRCT1, FLNC, CDKN2D, PARP2, EIF4G2, MMP23B, LRRFIP2, PKIB, FOXD1, GADD45B,
PKMYT1, CDCA4, YWHAE, GET4, CSDC2, MVK, NUP62, FGF1, MPV17, TRIM47, DENR, ANAPC1, CAPNS1, CNOT9, BMP4, TIMM50, PKNOX1, SH3RF2, GUK1, RBFOX2, CYB5B, PGAM4, MYH10, HNRNPDL, TUBA3C,
AOPEP, GLRX3, COX7A2, IDH3B, CS, RRP7A, CENPN, MTFP1, PHLDA2, FAH, SYTL3, WFS1, NTHL1, CCDC80, CXCL14, XPO1, NSDHL, EPHB2, SLC25A1, RBM14-RBM4, COMMD7, RBM3, PFKP, MYDGF, MAPKAP1,
CNDP2, TSPO, GNPDA1, POLR2L, EFTUD2, TIMM8A, U2AF2, TIMM10, RABL6, ZNF827, LRRN1, DYSF, AP2B1, STK25, PARVB, NDUFA9, SYNGR3, FIBCD1, CALM3, SCN1B, GJD3, GNAI2, CDCA2, USP39, HOMER3,
GALE, DTNA, S100A9, PPP2R1A, CCDC88B, TANK

Link: https://pubchem.ncbi.nlm.nih.gov/compound/9934347
